Transcriptomics Normal Smg6 Es GSE49844 1
Mus musculus, Enrichr library RNAseq Automatic GEO Signatures Mouse

Study: GSE49844
Set type: genes differentially expressed between conditions of a GEO RNA-seq study

Up-regulated or higher (250):
2410002F23Rik 3110053B16Rik 6820431F20Rik Abca3 Abca7 Abcc4 AC152063.15 Ahdc1 Ahi1 Alg12 Alg8 Alkbh1 Ampd2 Ankrd13b Aqp8 Arhgef17 Arhgef25 Arrdc3 Atf4 Atp11b Atp13a1 Atp13a2 Atp8b3 Bahcc1 Bcl6b
Bltp2 Brd2 Bst2 C2cd3 Cabin1 Cachd1 Cacna1b Cacnb3 Cacng7 Cblc Ccar2 Ccdc137 Ccdc194 Ccdc40 Ccdc92b Cdc14b Cdh24 Celsr3 Cgnl1 Cluh Cntfr Col27a1 Col4a1 Col4a2 Crmp1
Cubn Ddx51 Dgka Dnah1 Dnajc13 Dnmt3a Dnmt3b Dok2 Dop1b Dpp8 Dusp6 Ehmt2 Eif4a2 Emid1 Enox1 Enpp3 Epha1 Epha7 Exog Fam169a Fanci Fbf1 Fgd5 Flnc Fnbp4
Gabbr1 Gadd45g Gbx2 Ggcx Gja1 Glipr1 Glipr2 Gm27021 Gm8181 Gsx1 Gtpbp2 Heatr5a Hectd1 Hgh1 Hirip3 Hmgxb3 Hs6st2 Hspa1a Hspa1b Ifrd1 Ifrd2 Igdcc4 Insm1 Isyna1 Itga3
Kdm4c Kif15 Kirrel2 Klf12 Kmt2b Krt18 Krt8 Lama1 Lamb1 Lpar6 Lpp Lrp2 Lrrc45 Lss Ltbp4 Luc7l Man1b1 Man2b1 Map1a Mast4 Mctp2 Mep1b Mettl16 Mfap3l Micall1
Micu3 Mmp9 Mms22l Mphosph9 Mtmr11 Mto1 Mtrf1l Myo18a Myo19 Myo9b Naa16 Naa25 Naprt Nbeal2 Ndor1 Neurl4 Neurod1 Nlrc4 Nom1 Nrbp2 Nrk Obsl1 Parp6 Pcsk4 Pcsk7
Pdk1 Peg3 Pgap6 Phc1 Phf21b Pidd1 Piezo1 Pigo Pipox Pitpnm1 Pitpnm2 Plk5 Plxnb1 Polm Ppm1j Primpol Prkdc Prpf40b Prph Prr14 Prr3 Prtg Prune2 Ptcd3 Tep1
Pth1r Ptpn3 Ptprb Ptprg Ptprn Pwwp2a Rabggtb Rad9a Ralgapa2 Ranbp17 Rapgef1 Rarg Rasgrp4 Rassf1 Rbck1 Rexo1 Rgl2 Rtel1 Rttn Ryr1 Ryr3 S1pr2 Sema6a Sh2b3 Shkbp1
Slc12a4 Slc15a4 Slc1a3 Slc26a10 Slc38a2 Slc4a2 Slc7a7 Slx1b Snapc3 Snhg16 Sntb2 Sox11 Speg Spn Spta1 Sptb Sptbn4 Srl St6galnac2 Stam Stk11ip Stra6 Stx1a Sugp2 Taf1a
Taf1d Tafa4 Tcerg1 Tctn1 Tmem59l Tpcn2 Trim36 Trit1 Tsc2 Uggt2 Unc45a Utp20 Utp25 Vgf Vsig10 Wdr35 Wnt8a Yeats2 Zfas1 Zfp280d Zfp423 Zfp532 Zfp991 Zkscan17 Zzef1

Down-regulated or lower (250):
1700019A02Rik, 8030474K03Rik, A2m, Ackr3, Acot9, Acsl1, Acss1, Adh4, Aifm1, Akap17b, Alg13, Apod, Apoo, Apool, Aqp3, Armcx5, Asz1, Atp1a2, Atp2b4, Atp6ap1, Atp6ap2, AU015836, AU022751, B020017C02Rik, BC023829,
Bcap31, Bcl2l14, Bend2, Bex1, Bex2, Bex3, Bex4, Bhlhb9, Brcc3, Calb2, Calcoco2, Capstert, Ccdc152, Ccdc169, Ccdc172, Cdkl5, Cenpi, Cetn2, Chmp1b2, Chmp4c, Cidea, Cnksr2, Col9a2, Cox7b, Crtac1,
Cstb, Ct55, Ctag2, Ctag2l1, Cul4b, Dazl, Dcaf12l1, Dmd, Dmrtc1c1, Dmrtc1c2, Dnajb13, Dnajc5g, Dppa3, Dppa5a, Eif2s3x, Fam50a, Fat2, Fgf13, Fgf4, Fmr1, Fmr1nb, Fthl17-ps1, Fthl17-ps2, Fthl17c, Fthl17f,
Fundc1, Gca, Gdi1, Gjb3, Gk, Gla, Gm10668, Gm12245, Gm14405, Gm14569, Gm14848, Gm15091, Gm15093, Gm15097, Gm15107, Gm15127, Gm15128, Gm2030, Gm2a, Gm3096, Gm371, Gm41, GM43337, Gm4779, Gm6215,
Gm6228, Gm650, Gm8334, Gm8701, Gm8723, Gm9, Gpat2, Gpc3, Gprasp1, Gprasp2, Hccs, Hmgb3, Hnrnph2, Hormad2, Hpgd, Hprt1, Hsd17b10, Hsd17b14, Hsf3, Idh3g, Ildr1, Kit, Lage3, Lrch2, Lrrc34,
Lrriq4, Luzp4, Ly6k, Ly75, Mael, Magea10, Magea13, Magea4, Magea6, Mageb10-ps, Mageb16, Mageb4, Maoa, Map2k6, Map3k15, Map7d2, Mme, Mobp, Mok, Mtm1, Myl4, Nanog, Ndn, Ndufa1, Ndufb11,
Ninj1, Nkrf, Nlrp14, Nxf2, Nxf3, Nxt2, Ooep, Otud6a, Pced1b, Pdha2, Pdk3, Pgk1, Pgrmc1, Phf11d, Phf6, Plp2, Pnma6e, Praf2, Pramel3a, Pramel3b, Pramel3c, Pramel3e, Pramex1, Prdx4, Prps1,
Psmd10, Ptpn20, Rbmx2, Rcsd1, Rhox1, Rhox10, Rhox13, Rhox2g, Rhox4a, Rhox5, Rnf130, Rpl10, Rpl36a-ps2, Rpl36a, Rpl39, Rpl39-ps1, Rps4x, Rps6ka6, S100a13, Scml2, Septin6, Sfrp1, Siah1b, Sirpa, Slain1,
Slc15a1, Slc1a1, Slc25a31, Slc25a5, Snap91, Sobp, Sohlh2, Sorl1, St8sia1, St8sia6, Rp2, Stk26, Stk35, Swt1, Syce1, Tab3, Taf7l, Tceal9, Tcl1, Tex19.2, Timm17b, Tktl1, Tktl2, Tm9sf5, Tmem72,
Trap1a, Trappc2, Trpm1, Tspan6, Tspan7, Ttyh2, Tuba3a, Tubb2a, Ube2a, Urgcp, Usp26, Vamp7, Vbp1, Vma21, Xkrx, Xlr, Xlr3b, Xlr4b, Xlr4c, Xlr5a, Xlr5b, Yipf6, Zbtb44, Zfp182, Zfp607b
